Organism: Rattus norvegicus
Source: Enrichr library DrugMatrix
Set type: genes differentially expressed in rat or human cells and tissues after a compound
Resource: https://ntp.niehs.nih.gov/drugmatrix/

Up-regulated or higher (330):
Abcc2, Abcc3, Acaa1b, Acaa2, Acsl4, Adh1c, Afg3l2, Akr1a1, Akr1b15, Akr1c14, Akr1d1, Akr7a3, Alb, Aldh3a2, Alg5, Anapc5, Anxa5, Apoa1, Apoe, Tat, Atp5f1c, Atp5f1d, Atp5mc1, Atp5mc2, Atp5mc3,
Atp5pb, Atp5po, Atp6v1c1, Babam2, Bet1, Bri3, Bsg, Btf3, Bzw1, C18h18orf32, C1qbp, C1qc, C4bpb, Calm2, Canx, Casp4, Cavin3, Cbr4, Ccdc47, Ccl6, Ccng1, Cd1d1, Cd63, Cd74, Cdc42,
Cdh1, Cfl1, Churc1, Cldn3, Clu, Cmbl, Cnn3, Coa5, Copa, Copb2, Cox7a2l, Cox7b, Cp, Creg1, Cstb, Cth, Ctsl, Cyb5a, Cycs, Cyp1a1, Cyp2c22, Cyp2e1, Cyp4b1, Cyp51, Cyp7a1,
Dars1, Dctpp1, Ddx27, Dlat, Dnaja2, Dnajc15, Dnajc3, Uox, Dnpep, Dohh, Dpp4, Dram2, Dusp2, Dusp3, Dynll2, Ebpl, Echs1, Eef1b2, Eef1g, Eif2s1, Eif2s2, Eif3g, Emc10, Enc1, Epcam,
Ephx1, Erlin1, Etf1, Fads1, Fkbp11, Fkbp1a, Fmo5, Fth1, G3bp2, Gars1, Gdi2, Gnpnat1, Gpha2, Gpnmb, Grn, Grpel1, Gstm1, Gsta3, Gstt3, Gtpbp2, Guk1, Hikeshi, Hmgn1, Hnrnpf, Hnrnpk, Hp,
Hprt1, Hsbp1, Hspa5, Hspb8, Hspe1, Iah1, Ipo7, Irf7, Itpa, Kcna2, Pnp, Lage3, Lgals3, Lgals3bp, LOC100910973, LOC120101643, Lrrc7, Lsr, Lyplal1, Mal2, Manba, Map2k1, Mgmt, Micos10, Mif,
Minpp1, Mmp15, Mpc1, Mrfap1, Mrpl15, Mrpl17, Mrpl32, Mrpl53, Mrps12, Mrps18b, Mrps24, Mrps35, Mrps7, Msmo1, Mvk, Myh9, Nae1, Napa, Ndufa5, Ndufb11, Ndufb8, Nfe2l2, Nifk, Ninj1, Nit1,
Nme1, Nme2, Npc2, Npm1, Nqo1, Nsa2, Nsun2, Odc1, P4hb, Pbld1, Pdcd6ip, Pdia3, Pdlim1, Perp, Pfdn1, Pfdn5, Pgam1, Pgap6, Pgrmc1, Phb2, Pitrm1, Pkdcc, Plin3, Plpp2, Plrg1,
Pold4, Pole4, Polr2g, Pon1, Ppm1a, Ppp2ca, Ppp2r1b, Prdx1, Prdx2, Prdx4, Psma1, Psma4, Psma5, Psma6, Psmb10, Psmb3, Psmb9, Psmd6, Psme1, Psme2, Ptcd3, Ptgr1, R3hcc1, Rab11a, Rab38,
Rab5if, Rack1, Rad23b, Rbbp7, Rcl1, Rexo2, RGD1561181, RGD1564906, RGD1565157, Rhoc, Rnaset2, Rnf10, Rpl10, Rpl10a, Rpl12, Rpl21, Rpl23, Rpl29, Rpl32, Rpl39, Rps10, Rps11, Rps15, Rps17, Rps19,
Rps20, Rps3a, Rps6, Rps8, Rpsa, Rrp7a, Rsad2, RT1-Da, S100a16, Samm50, Sccpdh, Sec11a, Sec22b, Selenof, Selenop, Selenow, Sf3b2, Slc22a18, Slc25a3, Slc2a2, Slc3a2, Slc40a1, Slc7a12, Smpd1, Snrpel1,
Snw1, Snx5, Sparc, Spc24, Sptbn1, Srm, Srsf5, Ssr2, St8sia3, Stap2, Sub1, Swi5, Tagln2, Taldo1, Tbca, Tbce, Tceal9, Tcp1, Timcc, Timm23, Tln2, Tm4sf4, Tmed10, Tmed2, Tmed7,
Tmem126a, Tmem134, Tmem147, Tprg1l, Tram1, Trap1, Tubb4b, Txn1, Txndc12, Tyrobp, Ube2b, Ube2l6, Ube2z, Ubl4a, Ubqln1, UGT1A6, Urah, Uso1, Usp3, Usp5, Uxt, Vdac2, Vdac3, Vmp1, Vps29,
Wbp2, Wdr83os, Ybx3, Yipf5

Down-regulated or lower (270):
A2m Aadat Abat Abcb11 Abcc6 Acads Acadvl Acat1 Acly Acox1 Acp2 Acsl1 Acta2 Adhfe1 Adora3 Adra2b Adtrp Agt Ahcy Ak2 Alad Amacr Anapc11 Ang Apcs
Apoa5 Apoc1 As3mt Asgr1 Asgr2 Aspg Atf3 Atp2b1 Atp5f1a Atp5mf Avpr1a Azgp1 Baat Bach1 Banf1 Bkgd Btg2 C13h1orf115 C3 C9 Ca3 Capn15 Carhsp1 Cbs Ccdc80
Cd14 Cd302 Cdh17 Cdo1 Ces1c Chka Chpt1 Cideb Clec4f Clk4 Clpx Cpb2 Cpq Cpt1a Crot Csad Cxcl12 Cyp1a2 Cyp2a2 Cyp2c11 Cyp2c6 Cyp2f4 Cyp3a18 Cyp3a23-3a1 Cyp4f6
Dapk1 Dcxr Ddc Decr1 Depp1 Dgat2 Diaph1 Dio1 Dpyd Dusp11 Echdc2 Egfr Ehhadh Eif5 Enpep Enpp3 Etfb F10 Fabp1 Fabp7 Fahd2a Fasn Fbp1 Fcgrt Fcna
Fetub Fgb Flna Fmo1 Fos Ftcd G6pc1 Gbe1 Gc Gchfr Gck Gckr Gjb1 Glod5 Glul Gnmt Gsta2 Gys2 H1f0 Haao Hacl1 Hadh Hal Hao2 Herpud1
Hmga2 Hrg Hsd17b10 Hsd17b6 HSD3B Hsd3b7 Hspa8 Icam1 Il6r Inhbe Inmt Insig2 Ip6k1 Isca2 Itih3 Itih4 Jchain Kctd6 Khk Kynu Lamtor2 Lcat Ldha Ldhal1 Lipc
LOC679725 Lrp1 Luc7l2 Lypla1 Maob Map2k5 Marchf6 Mat1a Mbl1 Mfsd2a Mgat4b Mgst1 Mpnd Mpst Mrps5 Msrb1 Mst1 Mtarc1 Mtarc2 Nfib Nipsnap1 Nlgn2 Nptxr Nr1h4 Nrbp2
Nrep Nudt4 Oaf Os9 Osgin1 Pah Papss2 Pck1 Pdia4 Pemt Pfkfb1 Pigr Plekhb1 Plg Pmvk Pc Popdc2 Ppcs Ppp1r3c Proc Prodh1 Prph Psmb4 Psmb7 Ptpn6
Pts Pttg1ip Pxmp2 Qprt Rarres2 Rbp1 Rdh16 Rdh7 Retsat RGD1565889 Rida Rnase4 Rnls Sar1b Scp2 Sdc2 Sdf2l1 Sds Sephs2 Serpina10 Serpina11 Serpina3c Serpina3m Serpina3n Serping1
Sert1 Shmt2 Slc10a1 Slc19a2 Slc22a7 Slc25a25 Slc37a4 Slc39a8 Slc46a1 Slc6a13 Slco2b1 Smim14 Sod1 Son Spp2 Stac3 Sts Sult1a1 SULT1C1 Sult1e1 Sult2a1 Tacr1 Tgoln2 Tlnrd1 Tmem135
Tmem14c Tmem150a Tmem205 Tob2 Tsc22d1 Tsku Tst Ttn Upb1 Uqcrh Urod Use1 Vegfa Vtn Wbp1l Yipf1 Zfp260 Zfp354a Zfp36 Zfp36l1

Set: Methapyrilene-100 mg/kg in CMC-Rat-Liver-5d
